BRD-K37150847_methyl (3-phenyl-1H-indazol-1-yl)acetate BRD-K37150847_PC3_6.0_h_10.0_um
Homo sapiens, Harmonizome dataset LINCS L1000 CMAP Signatures of Differentially Expressed Genes for Small Molecules

Set type: small molecule perturbation
Association: gene-small molecule associations by differential expression of gene following small molecule perturbation
Measurement: gene expression by L1000 assay

Increased expression (4):
IFNAR1, LRP2, TNFSF10, VSNL1

Decreased expression (4):
1060P11.3 CDKN1B CYP1B1 PLTP
